# GSE228106 0 V 2 PACLITAXEL HUMAN

Organism: Homo sapiens
Source: Enrichr library RummaGEO DrugPerturbations 2025
Set type: genes differentially expressed after treatment with a drug or compound
Resource: https://rummageo.com/

Up-regulated or higher (355):
PKP3, PCSK5, HR, CBR3, ALDH1A3, C8orf88, COPB1, C12orf56, PGAP2, ITGB6, TGFBI, TLK2, USP44, DPY19L1, FXYD2, PLEKHA7, EPHA7, KRT39, SPAG9, ZNF785, ZNF18, SIRPG, TNFRSF21, KCND2, PGBD5,
ADAM19, AGPAT3, HAVCR1, SEMA3A, VNN2, RAB34, LDHB, IGSF5, PRKAA2, BMERB1, EML4, TNFRSF6B, ISL1, SHISA2, LNPEP, FKBP10, EVL, F2RL1, CD82, ACTR3C, BCO1, SNURF, RBM47, STAC, KRT80,
TUSC3, SLC22A3, PKHD1, MORC1, MYO10, PLCD3, NR2F2, IGFBP6, CDH24, SMARCD2, IFT57, ARHGEF19, GBP1, SLC4A4, GDA, NRP1, TSPAN11, RXRA, EPCAM, MAP3K5, MORC4, PLEKHG6, OR51E1, PCED1B, RASSF6,
HNMT, PRODH2, AKR1C3, IL7R, NCALD, MLYCD, TNS3, SEMA3C, ACSM3, APOL1, CLMP, HRNR, DLX1, ADGRF1, GSTT2B, PDZK1, LAD1, CADM1, SPATA24, TMEM205, BTBD6, HSPB9, TINAG, ATP8B3, RIPPLY2,
HBE1, ADAP1, AVPI1, SLC17A3, PSD3, PAX8, UPK1B, AGPAT2, OLR1, NPSR1, GNG11, CPM, BCAS4, SLC12A9, PAQR9, SHROOM4, CAVIN2, NID1, TMEM250, TSKU, FRMD8, TACSTD2, REPIN1, SMURF1, DEF6,
FGFR1, RHOG, ABHD15, HMGCS2, AKAP5, SH2D3A, IFI27L1, UGT1A8, TRERF1, VAMP1, STON2, SEMA6A, ZNF518B, PPARG, MPZL2, CHST2, CD9, CRYAB, GUCY1B1, EFNB2, PAX6, TMSB4X, SORBS1, C2CD4D, VAV3,
CARD18, SETBP1, STYXL2, STC2, ZC4H2, FHAD1, MYO5B, FZD1, PON2, CD109, FOXJ1, HNF1A, ENDOV, NACC2, ZNF443, STIM1, RANBP17, RIN3, TNIK, CBR1, CTSH, FLG, OAS1, HSDL2, CLU,
LAMA4, BCAR1, LPAR1, PDGFB, SMARCA4, OR4F15, SCNN1A, HBD, KCNK1, SSU72L5, NGEF, LYPD1, ARSI, ARF6, DCDC2, RTL1, AKR1C1, EBF3, MAPRE2, ACSL5, C12orf75, NUDT4B, ESRP2, BLVRA, SMIM10,
ZNF280B, DKK1, SPTBN2, LBHD2, SEMA6B, UGT1A10, KLHDC7A, CACNA2D3, PROB1, COA1, ZBTB7C, EPHA4, ZNF3, SYNPO2, NTN4, PMEPA1, LMTK2, HOXA9, SIRPD, CYP4Z1, VNN1, TMSB15B, C1orf226, FSTL3, VPS13A,
RGS17, TM4SF18, SLC15A1, LRRC37A3, ARHGAP26, MYOT, TAS2R7, SLFN11, MYH2, HOXA10, MALL, EHF, LAMTOR4, NKAIN2, NCF2, GNG4, HBG2, NHSL1, ITPRIPL1, MYH1, P3H4, SCARA3, TMEM184A, AKR1C2, CD47,
ELF4, NRP2, FCRL6, PRSS23, GUCD1, ARNT2, ADCY6, CYP3A5, HIPK2, UBASH3B, ATXN10, KRT19, TRIM55, RASSF10, PKDCC, SLC2A2, JPH2, PEG10, TSHZ3, NKX6-1, AFAP1L2, GLIS3, LOX, ALG12, TIGD3,
MISP, SIRPB2, ABCB6, SLCO1B3, DNAJC22, NES, PSMB9, THUMPD1, PTPRE, KITLG, ZSCAN25, IRF1, AREG, INAVA, HOXB13, TUT4, ALDH1A1, FASTK, TSPAN1, ABTB3, KCNK5, CAVIN3, RYR2, SYT3, GPA33,
WDR17, UNC5A, RNASE7, SKAP1, BCL2L2, VPS50, FRMPD3, SNX19, TAPBPL, LNX1, LHX1, PFKFB3, TMEFF2, SLC16A14, PLCH1, EPS8, RAB3IL1, IFI44, HYI, NDE1, STMN3, SCUBE3, NECAB1, SPON1, TNFAIP6,
TAAR1, MAP7D3, EREG, PLEKHA1, NKX2-5, CD19, FAM107B, ONECUT2, PLPP2, CMPK2, S100A4, AMIGO2, PDE1B, B4GALT4, NHS, VIPR1, PROC, SRGN, SNTB1, CTSS, BICC1, STK17A, HTRA1, CEMIP2, ELFN2,
DTX2, EML1, TBX18, ITGBL1, ZYG11A

Down-regulated or lower (515):
AADAT, ABCC5, ABI1, ACO1, ACP7, ACSL1, ACTN4, ACTRT3, ADAM23, ADAMTS16, ADGRE1, ADH5, ADNP2, ADPRH, AFDN, AIDA, AKAP10, ALDH9A1, ALK, ALKBH2, ALKBH5, ALKBH6, AMN1, ANKH, ANKRD13A,
ANKRD26, ANKRD27, ANKRD50, ANO4, ANXA3, AP1M2, APBA2, APBB2, ARFGAP2, ARHGAP21, ARID1A, ARID1B, ARID3A, ARMCX1, ARMCX4, ARPC3, ASAP2, ASH2L, ASTN1, ATG7, ATMIN, ATOX1, ATP5F1A, ATP5F1C, B3GALNT1,
B3GLCT, B4GALNT1, B9D1, BACE2, BBOX1, BCL11A, BPNT1, BTBD3, C17orf114, C19orf33, C1QL3, C2CD5, C5orf63, C8orf58, CADPS2, CAMKK2, CAPNS1, CASQ2, CBL, CC2D1B, CCDC85A, CCND2, CCNY, CCZ1B, CD163L1,
CDC42SE1, CDH2, CDIP1, CDK17, CDKN2B, CDYL2, CEP170, CEP89, CERS1, CFAP20, CFAP97, CFH, CHD1L, CHGB, CHRNB1, CHTOP, CIAO2B, CILK1, CMIP, CNN3, COMMD3, COQ9, COX10, COX6B1, CRACR2A,
CRNKL1, CRYGC, CSNK2A2, CTAGE6, CTNND1, CXXC1, CYFIP1, DACH2, DAGLB, DAW1, DBN1, DEDD, DHCR7, DHFR2, DHX32, DISP1, DNAH8, DNAJC13, DOCK1, DOCK4, DRG2, DROSHA, DSC3, DSE, DTD1,
DVL3, DXO, DYSF, DZIP1, ECI2, EFR3B, EHD3, EIF3K, EIF4G3, ELP3, ELP4, EPG5, EPRS1, ETV5, EXTL2, EYA2, FAM114A2, FAM50B, FARS2, FBH1, FBXL18, FBXO17, FBXO27, FBXO4, FDFT1,
FIBIN, FLII, FLNC, FRG1, FSTL1, FUNDC2, GADD45A, GALE, GALK2, GALNS, GATA2, GBE1, GCNT2, GDI2, GFM2, GJD3, GLMP, GMEB1, GNPAT, GOLPH3, GON4L, GPN2, GPR27, GSE1, GSTM1,
GSTT1, GTF2H3, GTF3A, GTF3C3, GXYLT2, H2BC26, H3C7, HAUS1, HDAC9, HEG1, HELB, HENMT1, HMGXB4, HMOX1, HNRNPF, HOMER2, HS3ST3B1, HTR7, IARS2, IDI1, IGF2BP2, IGFBP2, IL1A, ILK, ING3,
INTS14, IPO8, ITM2A, ITPA, ITPR1, KATNAL1, KCNH8, KCNJ12, KCTD12, KCTD15, KCTD20, KCTD3, KDM1B, KDR, KIF13A, KIF1B, KIF26A, LAMC3, LARP4B, LATS2, LDHC, LETM2, LRATD1, LRBA, LRRC20,
LSM14A, LTN1, LXN, MAGEA12, MAP10, MAPKAPK3, MAPKBP1, MARCHF6, MARK1, MBD1, MED18, MED29, MED9, MEI4, MEIS2, MEST, METAP1, MFN1, MICALL1, MIOS, MKKS, MKRN2, MLLT10, MMADHC, MMS19,
MORF4L1, MRPL37, MRPL49, MRPS31, MRPS34, MRPS5, MTPAP, MTX2, MYL9, N4BP1, NAAA, NANP, NAV3, NCOR1, NDUFS1, NEDD4, NEMP2, NFASC, NFATC2, NFIB, NLK, NLRP2, NME1-NME2, NOAZFP, NPM3,
NQO2, NR2C2, NSD3, NSUN6, NXPE3, OGDHL, OPHN1, OR8S1, OSBPL1A, P2RX5, PAF1, PAK4, PAM16, PANK2, PARVB, PBX3, PCDH20, PCDHA7, PCDHB6, PCSK1N, PDCD6IP, PDHB, PDPK1, PDZD4, PEA15,
PEBP1, PEX2, PGAP1, PGCKA1, PHF11, PHF21B, PHKB, PI4K2A, PIGS, PITHD1, PKN2, PKP2, PLAAT1, PLAT, PLEK, PLEKHA2, PLEKHG4, PLOD2, PMVK, PODXL2, POLR2G, POLR2H, POLR2I, PPIL4, PPP2R2A,
PPP4R2, PPT1, PRDM5, PREX1, PRKCH, PRKCQ, PRTFDC1, PSENEN, PSMB4, PSMD8, PTCHD1, PTPN14, PTPN2, PUM2, PWP1, PYGO1, QNG1, QPCT, QPRT, QTGAL, RAB32, RAB3GAP1, RAB3GAP2, RANBP9, REPS1,
RFESD, RFLNB, RGMB, RGPD8, RIC8A, RIMS2, RMC1, RNF181, RNF220, RNLS, RPP38, RPRD1A, RPUSD3, RSAD1, RSU1, RUSC2, RYBP, S1PR1, SACK1G, SAMD12, SAMD4B, SARS2, SASH1, SATB2, SEMA3E,
SERPINB7, SERPINE1, SERPINI1, SH3BP5L, SH3KBP1, SIM2, SLC16A9, SLC25A12, SLC25A3, SLC25A51, SLC26A2, SLC26A7, SLC27A2, SLC39A1, SLC47A1, SLC7A2, SLC7A8, SLFN13, SMAD2, SMAP1, SMARCAD1, SMARCE1, SMG9, SMYD2, SNX25,
SPIRE1, SPOP, SPRED2, SQLE, ST6GAL1, STAM, STK32B, STK35, STK4, STK40, STRN, STS, STXBP4, SUPT20H, SUSD4, TAC4, TAF1B, TALDO1, TAMM41, TBC1D4, TBC1D5, TBCB, TBX3, TCAF2, TEX48,
TFB1M, THNSL2, THUMPD3, TIMMDC1, TLCD1, TM4SF19, TMEM147, TMEM14C, TMEM178B, TMEM230, TMEM50A, TMOD3, TMPRSS11D, TNFRSF11B, TNFSF12, TP53BP2, TPD52L2, TRIML2, TRNAU1AP, TTC39C, TUB, U2AF1L4, UBA2, UBA3, UBE2E3,
UBE4B, UFSP2, ULK2, UNC119, UNC13B, UPF2, URI1, UROD, USP22, USP25, USP34, USP48, UVSSA, VARS2, VEPH1, VLDLR, VPS35, VPS35L, VRK2, VSTM1, WDFY2, WNT5B, WRNIP1, WTAP, XKR8,
XKR9, XRN2, YEATS2, ZC3H11A, ZDHHC22, ZFAND2B, ZFP82, ZNF146, ZNF185, ZNF229, ZNF256, ZNF286A, ZNF331, ZNF354C, ZNF43, ZNF486, ZNF507, ZNF527, ZNF544, ZNF565, ZNF567, ZNF568, ZNF569, ZNF570, ZNF585B,
ZNF598, ZNF607, ZNF614, ZNF624, ZNF649, ZNF672, ZNF71, ZNF714, ZNF790, ZNF793, ZNF829, ZNF90, ZSCAN18, ZSCAN9, ZSWIM7

Study: GSE228106
